ITK
Homo sapiens, Harmonizome dataset LINCS L1000 CMAP CRISPR Knockout Consensus Signatures

IL2-inducible T-cell kinase. This gene encodes an intracellular tyrosine kinase expressed in T-cells. The protein contains both SH2 and SH3 domains which are often found in intracellular kinases. It is thought to play a role in T-cell proliferation and differentiation. [provided by RefSeq, Jul 2008] (NCBI Entrez Gene Database, 3702)

Link: https://ncbi.nlm.nih.gov/gene/3702
Set type: gene perturbation
Association: gene-gene associations by differential expression of gene A following perturbation of gene B
Measurement: gene expression by L1000 assay

Increased expression (250):
SRC XIC NFATC3 CNTN1 GABRP TGM2 HSPB1 ALDH1A1 NEBL RNF167 IFI27 MMP7 CTSZ LTF CEACAM1 MMP12 CXCL1 ANXA3 HSPA1A HSPH1 SFRP1 STXBP2 HSPA2 CCN2 ATF3
FLNA BAMBI EPS8L2 ENTREP1 ALCAM FNDC3B ANXA1 NAV2 FMO2 LAMP3 FBN2 PFKFB3 HSPB8 VWF FABP4 SIK1 SIRPA CRABP1 FAM107A FHL1 ASCL1 TACSTD2 BCL2A1 CRYAB ADM
SERPINB5 CXCL8 S100P TPBG SHFL SPATS2L RRBP1 SPRR3 RGCC IKBKE LTBP1 KRT5 DST CX3CL1 ELF5 SOX9 PLCB4 KLF9 DKK1 AKAP12 RRAGD IRF6 PLTP OLFM4 RARRES1
SYNM ACTG2 MGLL FOXC1 KRT7 PALLD TRIP10 SERPINB2 TSPYL5 DLST HBEGF GATM SAMD4A ARAP2 ZNF423 CDH3 GPRC5A IER3 MTUS1 AREG CD83 HPGD BCL3 ACP5 TUBB2A
ABLIM1 CHD7 ITGA6 KRT18 CXCL2 NR4A1 PLXNA1 TBX3 SPINT2 PPP1R15A GOLGA8H LCN2 ZYX ELAPOR1 HNRNPA0 CREB3L2 ALDH3A1 SOBP ARPC1B ATP9A C1QA TRIM29 IL17RB CYFIP1 TCIM
CDC25B TPM2 CUX1 CNN1 RCAN1 KRT14 B4GALT5 GOLGB1 CAPN3 LAMC2 PLAUR KRT81 KCNN4 RBMS1 LGMN ZFAND5 PPFIBP2 IL33R MSL1 A2M PTCH1 CTSC NEDD9 ISG20 ACTN1
SNCA MYO1C RAB15 TP63 SORBS2 CHGB FGF9 ADGRL2 LMOD1 IFITM1 MAFF NTRK2 SMC1A DNAJB2 BMP2 PNMA2 KLF7 AKR1B10 TRIM44 EREG TMPRSS11E TMEM176B SLC7A1 UPK1B GABARAPL1
B4GALT4 TPM4 FAM171A1 MED22 BHLHE41 VEGFD TCN1 PITX1 MINK1 CYP27B1 WARS1 TNNC1 MMP14 ADAMTS5 PLCG1 COL4A5 PLOD3 MCM2 HMGCS2 TARBP1 CXCL5 SLC18A1 ARFIP2 FBLN5 EMP1
ASAP1 ADCY2 KRT15 MVP ACTA2 TRIP6 EDN3 PEG3 GBP1 TAF15 C1S WIF1 MYH11 WEE1 TFRC KLF10 WFDC1 AQP1 DNAJC10 RELN MEIS2 JUN JUNB PSCA FRMD4B
MBD2 HIVEP2 DIO2 FBRS USP47 PTGER4 ADA GNAS STOM NFIL3 PDE8B JAK1 NISCH SLC39A8 MAP2K6 CEACAM6 KCNJ2 PRAME HEY1 WIPI1 MT1E AHCYL1 LPP PPM1H GOLGA8A

Decreased expression (249):
ADO, RPS4Y1, CNPY3, NVL, NPY1R, NPTX2, DEGS1, EIF1AY, JCHAIN, DNAJA3, KDM5D, TMSB15A, S100A4, TMEM158, PDGFC, ASS1, RPS5, ZBTB18, GNMT, H2BC12, TIMM22, PLAAT3, FBXO28, PRKAR2B, TMT1A,
LRRC15, F2RL1, EPS8, VCAM1, SERPINE2, DNAJC12, HSD17B2, CNIH4, SC5D, HOMER2, DHCR24, GSTM3, SLC20A1, NAT1, CRIP2, SHROOM2, FST, COL11A1, ERBB3, UGT2B17, TPSAB1, PRDX2, COXFA4, FGG, MGAT2,
BPHL, DCK, RPA3, THY1, CPVL, KCNE4, HMGN5, CLGN, CCNE2, HOXD1, GUSBP3, RWDD1, CD99, REEP1, PCCB, LRP8, HAL, IL7R, EAPP, UGT2B15, SLC30A1, KRT10, NID2, STK17A, ENPP1,
CD1E, SSBP2, ARHGAP29, PHLDA2, NMU, HSPA13, NAV3, SAR1B, KCNS3, TMEM126B, TSPAN13, MCUB, AKR7A3, SOCS5, TMEM14B, NTS, PQBP1, ECI1, DCLK1, POLE2, DDX3Y, EVI2A, TMEM106C, ATP5ME, SLC25A16,
PSPH, FAM162A, COL10A1, FGFR1, CCR2, ATF1, IKZF1, SPON2, PRDX4, ABCC4, PAM16, REXO5, MGMT, UROS, PDE10A, ADI1, APOA1, PLA2G12A, GAMT, NUSAP1, AHSG, SERPINF1, GSTT1, SLC35D1, APOB,
IMPA2, ZG16, MARCHF1, ITPRID2, TRAPPC4, EPHA4, ERI2, LDOC1, PLAAT4, IGF2BP3, LAMP5, SLC38A2, ID2, GNA11, H1-2, IVD, CASP8, PECR, ZNF239, LEPROTL1, CKAP2, SCAND1, PHF20, NDUFB6, CPB1,
MAGEB2, SPON1, IPO13, RAMP1, PSMA2, H2AZ2, MZB1, ACOX2, PBLD, DPM3, ESR1, RAB40B, ZCCHC10, CDC7, RNF5, KLRB1, DCT, SPTSSA, CHN2, OSBPL8, ZNF329, LORICRIN, PRDX3, GLUD2, NPRL2,
ADIRF, DHCR7, FBXO11, RP2, ACAT1, PPP3CA, THBS2, SPRED2, MYL5, WT1, MTFR1, NRBF2, SCUBE2, OPN3, SPC25, TDP2, ASGR2, NELL2, SKIC2, CNIH1, TGDS, CENPU, GMFG, ADCY9, SSX2IP,
GAS6, GSPT2, MOCS2, H2AC25, PHTF2, HELLS, LY86, SNRNP25, SEPTIN10, NINJ2, MPC1, NRGN, STMN1, RBM3, PSMA6, RMI1, KLK7, ECI2, SLC3A1, DCXR, TM7SF2, ALB, GET1, GET3, TSPAN12,
PPIH, CA2, MRPS30, OGFOD3, FASTKD3, LSM5, APLP2, LAMTOR3, ZNF217, TRAPPC2L, PCLAF, CSTF2T, DSC1, DESI1, GNAO1, CD55, ITGAE, ARL6IP1, RPS27L, TNFSF13B, MYBL1, ERLIN1, MRPS16, DCTN3
